Organism: Homo sapiens
Source: Harmonizome dataset PerturbAtlas Signatures of Differentially Expressed Genes for Gene Perturbations
Set type: gene perturbation
Association: gene-gene perturbation associations by differential expression of gene A following perturbation of gene B
Measurement: gene expression by RNA-seq

Increased expression (3):
- MAML3 (mastermind like transcriptional coactivator 3)
- MGST2 (microsomal glutathione S-transferase 2)
- GNGT1 (G protein subunit gamma transducin 1)

Gene set: Perturb_13967_OE_MAML3_SRP320511
OE perturbation targeting MAML3 in neuroendocrine tumor cell BON-1 cell line (Study accession: SRP320511) (PerturbAtlas)
